Organism: Homo sapiens
Source: Enrichr library Drug Perturbations from GEO 2014
Set type: genes differentially expressed after treatment with a drug or compound
Resource: http://www.ncbi.nlm.nih.gov/geo/

Up-regulated or higher (366):
ICAM3, UBC, RPL13A, KIAA1671, LAMP3, TTC3, DIAPH1, BQ002274, COX7C, ARF6, NAAA, PRDX2, NIBAN2, FLNA, NMD3, ACSL3, ALOX5AP, S100A4, TACSTD2, TUBB, RPS6, TXN, FOXN3, CXCL8, CS,
BASP1, SLAMF8, NDUFA12, HNRNPA1, KDM7A, ATP5ME, HACD2, CD59, PKD1P1, PLEK, TMT1A, CD274, CLEC7A, PTPRO, TAL1, ANKH, CSF2RB, NCOR2, ATP2B1, CCNI, FGL2, INSIG1, UQCRH, FDFT1, TNS1,
DDB1, UBE2E1, PON2, CYCS, LYZ, SH3KBP1, FTH1, GNB1, GOLGA8H, CD1C, LIMS1, IGSF6, ETV3, ATP5MK, QPCT, VCL, GSN, STARD7, CD74, CSF1, MAPKAPK3, IGFLR1, CD200R1, MOB1A, CYTIP,
ACTR2, SF3B6, PDLIM4, DCANP1, MALAT1, LOC100510495, HIPK3, GPAT3, ARPC5, MYL12A, SET, RPL3, UQCRFS1, PSTPIP2, SQOR, HLA-DQA2, DPYD, ATG9A, CAPN2, CCL3L3, HINT1, HNRNPA1P10, SELPLG, GSTT1, UQCRB,
CD1E, RPL5, EEF2, CACYBP, CALM1, SLC44A1, ARHGAP9, GOLGA8B, HNRNPDL, CYP1B1, DPYSL2, CLEC10A, MT-CO2, GLS, TUBB4B, CCNG2, H2BC12, CLIC4, CCR2, ATP5F1E, NDRG2, MMP9, MT-ATP6, HOMER2, MARCKS,
CCL18, ENO1, UBL3, ACOT7, HPS5, ZNF217, VASH1, IL1RAP, FBXL5, NFKBIA, TSPAN33, ARHGAP18, ATP5PO, ENSA, AP2S1, CLSTN1, WFDC21P, CBFB, GPD1L, VIM, HLA-DQA1, HLA-DPA1, ATP5F1B, GASK1B, EMP1,
ARHGAP31, INPP5D, ADAM12, AHCYL1, RGS1, CALM2, JUP, PNRC1, AW024350, PCBP1, IL1R1, ID2, ARL6IP5, OGFRL1, RPS13, BCL6, TGFBI, GOLGA8A, CLIC2, ADAM19, SEC61B, ASAP1, RNH1, DEK, EMP3,
CDKN1A, IFI16, LAT2, NPM1, APOC2, LGALS1, CKLF, TMEM45B, TPM1, CBX6, PLEKHA5, COX4I1, VDAC3, JAML, PKIB, DOCK10, KYNU, RAP2A, TSPAN17, HLA-DMB, OLA1, TUBA4A, ADAMTSL4, RPL12, PGAM1,
SSR1, VDAC1, BLNK, IER3, GNB4, COX7B, SQLE, CREBL2, PRPS1, NPR1, SLC38A2, AHNAK, MAOA, YWHAG, GABARAPL2, HSP90AB1, GRSF1, CCT4, CD83, CAP1, HNRNPC, PPP1R18, CFLAR, PDE4A, ACO2,
PARM1, SGK1, ACTN1, FAR1, C6orf62, TAX1BP3, NAGPA, NDUFV2, EGLN3, ALCAM, SGPL1, BLTP2, CSF1R, ANXA6, RAB31, ATP5F1C, DYNC1H1, CSDE1, SLC2A3, RPL7A, RNASE1, VOPP1, RPL37A, DAZAP2, HSPB1,
SLC27A3, RPS26, MT-CO3, NAP1L1, SLC20A1, MAN1C1, MT-ND2, INTS3, HCAR3, GGTA1P, CD81, HLA-DQB1, IL13RA1, AHR, MBNL1, FOXQ1, MTDH, MAP3K13, GDI2, RPL4, SPTAN1, UQCRQ, FCER1A, RASSF4, GPX3,
RPL34, COX5B, CFL1, HSPD1, FZD2, TMEM123, LMO2, AHRR, PLA2G7, QPRT, CAMK1, FSCN1, RXRA, BTG2, IL18BP, TTC9C, RFTN1, SYTL1, SMAP2, MSMO1, LOC100133583, SLC39A10, ARL4C, SEPTIN2, ACTBP9,
RPS15, RGS10, LSP1, AP1S2, FHOD1, HSPA8, CLEC4A, HCK, MTHFD2, YPEL5, RAB7A, BLOC1S6, IVNS1ABP, TRIM28, HIF1A, TNFAIP8, SOD1, BIRC3, RNF5, AW172311, NDUFA1, VAPA, FLOT2, C1orf54, KTN1,
CD44, GM2A, ISCU, DHCR24, SLC7A11, CD1B, ATP5F1A, IL1R2, TRIB1, TPI1, EIF4A2, HSP90AA1, FPR3, NCF2, HYOU1, YWHAZ, SLC25A3, HLX, RNF167, W26593, PFKP, ACTG1, SLC30A4, CEBPA, SUB1,
CCL17, TUBB6, GLRX, PTGER4, CHI3L1, SERPINA1, TAPT1, PEA15, FNIP2, TBL1X, CMTM6, CST3, IRF4, CDK2AP1, SF3B1, SAMSN1

Down-regulated or lower (403):
CCL26, HAVCR2, RIN2, ATP1A1, ACAA2, CD68, CIB1, GPX1, IL1RN, CAPG, CTSS, IDH1, RPS19, PLD3, ARRDC4, CHCHD2, SCPEP1, CXCL16, RPN2, PDCD4, ABRACL, TRPV2, SEPTIN9, MS4A7, CTSL,
PAPSS2, PLTP, BCAP31, CCL23, ATP6V0E1, UBE2R2, PLBD1, HSP90B1, FHL1, ANXA2P2, TGM2, PRAM1, SOX4, ERO1A, TBC1D8, RTN4, ATP9B, MAFB, KIAA0930, RPL23, NPC2, FAM20C, HLA-J, RAB5IF, WARS1,
FKBP1A, SQSTM1, ACSL1, ATP6V0B, RPS4X, GLUL, TALDO1, ATP1B1, DDX5, SSR2, TMA7, EPAS1, DBT, BRI3, TNFRSF11A, CCL5, NORAD, DDX3X, FGD5-AS1, TMEM176B, GABARAPL3, CNIH4, SERF2, RPLP0, TLR4,
GPX4, HLA-DRA, TSPAN3, HMOX1, THEMIS2, TKT, HSPA1A, PLAUR, PDIA3, AKR1B1, MFSD12, MREG, SLC7A7, S100A8, LRP1, MMD, HEXB, HSD11B1, ALDH1A2, ZFAND5, DHRS9, PRKAR1A, CD164, CCL2, DICER1,
MAFF, C1QC, AQP9, SPOCD1, FCGRT, EPB41L2, LOC728026, AA810265, DBI, CTSD, ANXA5, SASH3, SLC12A6, GNS, TPP1, RPS16, FGR, CYB5R3, TMED5, RPL18AP3, NAA50, PIK3AP1, PDXK, FKBP15, TMEM59,
HK2, LAPTM5, SDCBP, ARPC1B, MYL6, RPS9, IL7R, PGD, NCEH1, C5AR1, RBMS1, ALAS1, MOSPD1, DCSTAMP, FAM110B, ANXA1, NMB, CYBA, CD86, FOS, SERP1, KCNAB2, CTNNB1, SLAMF9, TPT1,
PSMA7, TREM2, MIR1244-2, PRNP, RNASET2, S100A9, SLC26A11, TXNIP, ATP2A2, SCD, CR1, ACP5, IFI30, TUBA1B, ITGAE, MS4A4A, MGAT1, CORO1C, CREG1, CNDP2, APBB1IP, FAR2, S100A11, PTGS1, CYP27A1,
MSN, PICALM, LAP3, SMCO4, RNASEK, DRAM2, PIP4K2A, MGLL, ERI1, CD180, LPXN, CTSA, ATP6V0D1, LTA4H, MSR1, EHF, SLC71A2, MUCL1, QSOX1, TIMP1, TGFB1, GRN, LILRB1, RAB20, TGOLN2,
PEBP1, FNDC3B, RPLP0P6, CA2, SULF2, RPLP1, C1QB, TMBIM4, SNAI3, CD300A, FERMT3, OAZ1, TRIM14, CTSZ, RPLP2, WDR11, HIPK2, EML4, PTMA, MACROH2A1, P4HB, ITGB2, PLIN2, DENND4C, KLF4,
ALDOA, TIMP2, CABLES1, PNN, FABP5, HSD17B4, HADHB, EIF5, NPC1, RPL39, FCGR2B, ANPEP, LAPTM4A, HLA-G, TMEM230, IGHE, MCEMP1, MMP19, CTSLP8, FIG4, TTC39B, MRPL33, SOAT1, RPS21, LMBRD1,
SDC2, MRC1, CCL13, BLVRA, CTSC, S100A10, TYROBP, EIF4A1, DUSP1, CHST15, MAN1A1, LAMP1, MFSD1, CYB5A, HIGD1A, FCER1G, CD276, TSC22D1, PFDN5, LAMP2, RDH11, MPP1, EMILIN2, SEL1L, RPS29,
BTF3, H3P6, ATP6V0C, PDIA6, ATF3, IL17RB, IFNAR2, HSPA5, SEC11A, SLA, MGST3, TMED9, CLIC1, PTP4A2, TMBIM1, ELOVL5, SAMHD1, STOM, SPP1, HSPA1B, BCL2L11, FN1, RPL15, TCIRG1, GUSB,
AI870617, MS4A6A, ARL6IP1, HPCAL1, C1orf162, HLA-B, ST6GAL1, APLP2, EEF1B2, FCER2, TNFSF13, RPIA, PNPLA6, HLA-DRB4, STK38, GSTO1, CD82, LIMA1, MT2A, RAB1A, AIF1, DTX4, CD63, CYSTM1, OAS1,
ANXA11, CITED2, YWHAQ, NOP10, UBB, TNFSF12-TNFSF13, F11R, HLA-DRB1, CYP27B1, NT5C2, SCARB2, F13A1, CRABP2, MT1X, CRH, LFNG, LBR, ST14, CEBPB, RPL18, DHRS3, RHEB, CTSB, EIF3CL, TMSB4XP8,
IFNGR1, GLB1, ABCG2, CD53, RPL22, GLIPR1, VAT1, ASAH1, APOE, TFRC, MAF, OPN3, RPS3A, CD46, LAIR1, HLA-C, PTP4A1, TMEM176A, UPP1, BLVRB, EIF1B, ACTB, PALLD, ARPC3, CD52,
HYCC1, CD36, AQP3, C16orf54, IRF8, GALNT12, GPNMB, PLPP3, FCRLB, RAB5C, TAGLN2, PPIB, ZCCHC2, CLIP4, HNMT, RPL7, RPL13, HADHA, RPL27A, NR1H3, FCGR2C, SRGN, LPL, CNIH1, FBXO9,
ADAM9, TUBA1A, H41167

Gene list: rosiglitazone homo sapiens gpl570 gds2453 chdir
Study: GDS2453
